Organism: Homo sapiens
Source: Harmonizome dataset LINCS L1000 CMAP Signatures of Differentially Expressed Genes for Small Molecules
Set type: small molecule perturbation
Association: gene-small molecule associations by differential expression of gene following small molecule perturbation
Measurement: gene expression by L1000 assay

Increased expression (130):
- CARS1 (cysteinyl-tRNA synthetase 1)
- SIK1 (salt inducible kinase 1)
- LAMB3 (laminin subunit beta 3)
- YARS1 (tyrosyl-tRNA synthetase 1)
- XPOT (exportin for tRNA)
- GOT1 (glutamic-oxaloacetic transaminase 1)
- BTG1 (BTG anti-proliferation factor 1)
- GTPBP2 (GTP binding protein 2)
- PDZK1IP1 (PDZK1 interacting protein 1)
- CEBPG (CCAAT enhancer binding protein gamma)
- LPAR6 (lysophosphatidic acid receptor 6)
- DNAJB2 (DnaJ heat shock protein family (Hsp40) member B2)
- STC2 (stanniocalcin 2)
- SLC7A11 (solute carrier family 7 member 11)
- NEB (nebulin)
- CKAP4 (cytoskeleton associated protein 4)
- MARS1 (methionyl-tRNA synthetase 1)
- P2RX4 (purinergic receptor P2X 4)
- GAB2 (GRB2 associated binding protein 2)
- PLIN2 (perilipin 2)
- SCGB1D2 (secretoglobin family 1D member 2)
- PPP1R15A (protein phosphatase 1 regulatory subunit 15A)
- TRIB1 (tribbles pseudokinase 1)
- CYP4B1 (cytochrome P450 family 4 subfamily B member 1)
- HBEGF (heparin binding EGF like growth factor)
- TRPS1 (transcriptional repressor GATA binding 1)
- AKR1B10 (aldo-keto reductase family 1 member B10)
- ADM (adrenomedullin)
- RND3 (Rho family GTPase 3)
- SERPINB2 (serpin family B member 2)
- SCGB2A1 (secretoglobin family 2A member 1)
- MIR22HG (MIR22 host gene)
- HBB (hemoglobin subunit beta)
- MS4A1 (membrane spanning 4-domains A1)
- SLC38A1 (solute carrier family 38 member 1)
- ARG2 (arginase 2)
- DDIT3 (DNA damage inducible transcript 3)
- NT5E (5'-nucleotidase ecto)
- STX1A (syntaxin 1A)
- HMOX1 (heme oxygenase 1)
- AZGP1 (alpha-2-glycoprotein 1, zinc-binding)
- CD24 (CD24 molecule)
- GABARAPL1 (GABA type A receptor associated protein like 1)
- CSTA (cystatin A)
- SMAD3 (SMAD family member 3)
- GRB10 (growth factor receptor bound protein 10)
- LCN2 (lipocalin 2)
- GFPT1 (glutamine--fructose-6-phosphate transaminase 1)
- H2AC6 (H2A clustered histone 6)
- GABRP (gamma-aminobutyric acid type A receptor subunit pi)
- HSPA9 (heat shock protein family A (Hsp70) member 9)
- INHBB (inhibin subunit beta B)
- MYO15B (myosin XVB)
- WARS1 (tryptophanyl-tRNA synthetase 1)
- CREB3L2 (cAMP responsive element binding protein 3 like 2)
- NUPR1 (nuclear protein 1, transcriptional regulator)
- KRT81 (keratin 81)
- DHRS3 (dehydrogenase/reductase 3)
- SULF1 (sulfatase 1)
- ACVR1 (activin A receptor type 1)
- CTSL (cathepsin L)
- LARP6 (La ribonucleoprotein 6, translational regulator)
- S100A14 (S100 calcium binding protein A14)
- KRT15 (keratin 15)
- UPP1 (uridine phosphorylase 1)
- SAT1 (spermidine/spermine N1-acetyltransferase 1)
- PHLDA2 (pleckstrin homology like domain family A member 2)
- NLRP2 (NLR family pyrin domain containing 2)
- S100A8 (S100 calcium binding protein A8)
- ASNS (asparagine synthetase (glutamine-hydrolyzing))
- SHMT2 (serine hydroxymethyltransferase 2)
- PHGDH (phosphoglycerate dehydrogenase)
- PLPP3 (phospholipid phosphatase 3)
- ATF4 (activating transcription factor 4)
- JUN (Jun proto-oncogene, AP-1 transcription factor subunit)
- MAP1B (microtubule associated protein 1B)
- ENTPD1 (ectonucleoside triphosphate diphosphohydrolase 1)
- HSPA6 (heat shock protein family A (Hsp70) member 6)
- KRT6A (keratin 6A)
- EIF4EBP1 (eukaryotic translation initiation factor 4E binding protein 1)
- DUSP5 (dual specificity phosphatase 5)
- ASS1 (argininosuccinate synthase 1)
- G0S2 (G0/G1 switch 2)
- RGCC (regulator of cell cycle)
- SARS1 (seryl-tRNA synthetase 1)
- NIBAN1 (niban apoptosis regulator 1)
- ANXA1 (annexin A1)
- POLD4 (DNA polymerase delta 4, accessory subunit)
- TSC22D3 (TSC22 domain family member 3)
- ARHGEF2 (Rho/Rac guanine nucleotide exchange factor 2)
- ATF3 (activating transcription factor 3)
- CD55 (CD55 molecule (Cromer blood group))
- GDF15 (growth differentiation factor 15)
- IFRD1 (interferon related developmental regulator 1)
- MSMB (microseminoprotein beta)
- SLC7A5 (solute carrier family 7 member 5)
- NCF2 (neutrophil cytosolic factor 2)
- IRF9 (interferon regulatory factor 9)
- RIOK3 (RIO kinase 3)
- KRT23 (keratin 23)
- DNAJB9 (DnaJ heat shock protein family (Hsp40) member B9)
- PSAT1 (phosphoserine aminotransferase 1)
- VEGFA (vascular endothelial growth factor A)
- DDIT4 (DNA damage inducible transcript 4)
- 1060P11.3
- PHLDA1 (pleckstrin homology like domain family A member 1)
- EPAS1 (endothelial PAS domain protein 1)
- FOSL2 (FOS like 2, AP-1 transcription factor subunit)
- MOCOS (molybdenum cofactor sulfurase)
- PCK2 (phosphoenolpyruvate carboxykinase 2, mitochondrial)
- MB (myoglobin)
- EPRS1 (glutamyl-prolyl-tRNA synthetase 1)
- INHBE (inhibin subunit beta E)
- SLC3A2 (solute carrier family 3 member 2)
- TIMP1 (TIMP metallopeptidase inhibitor 1)
- AARS1 (alanyl-tRNA synthetase 1)
- CBS (cystathionine beta-synthase)
- CDKN1A (cyclin dependent kinase inhibitor 1A)
- FHL2 (four and a half LIM domains 2)
- DHRS9 (dehydrogenase/reductase 9)
- TRIB3 (tribbles pseudokinase 3)
- RCBTB2 (RCC1 and BTB domain containing protein 2)
- SQSTM1 (sequestosome 1)
- PYGB (glycogen phosphorylase B)
- NMRK1 (nicotinamide riboside kinase 1)
- SEC63 (SEC63 protein translocation regulator)
- KYNU (kynureninase)
- ISG20 (interferon stimulated exonuclease gene 20)
- EREG (epiregulin)
- GARS1 (glycyl-tRNA synthetase 1)

Decreased expression (123):
GGH, CDKN2A, TACC3, QDPR, TMEM109, B3GNT1, CKAP2, GTSE1, ARL6IP1, KIF20A, UBE2S, MCM5, CCNF, TMEM97, CDC6, ACAT2, SEPTIN11, HSPB1, CHEK2, NCAPG, ACSL5, MCM3, STMN1, QPRT, PRKD3,
RAMP1, SORL1, GINS2, SMAD1, BUB1, POLE2, CDK1, CDC25A, TMPO, JADE2, VRK1, MCAM, BST2, GINS1, CHCHD7, DCK, FEN1, CDKN3, NSL1, TSPAN4, UNG, CKS2, PBK, CENPA, CCNA2,
HES1, SESN1, CCNE2, KIF2C, RFC2, PCNA, MKI67, NUSAP1, DTL, SUV39H1, PPIH, HMGN3, CCNG1, H2AX, ATF5, KIF18B, HMGB3, FAM111A, SPC25, MSH6, SHCBP1, LEPR, SNRNP25, KIF14, BDH2,
EMP2, PLK1, RPA3, PCLAF, ASF1B, SKP2, NCAPH, RMI1, RAD51, IQGAP2, MREG, HERC5, MYB, HPGD, ADH1B, ENPP2, FANCI, RBBP4, CDCA4, FGFR3, SMC4, BIRC5, MYLK, LMNB1, TYRP1,
LOXL1, MCM6, AURKA, POLE, TBC1D4, PXMP2, NUP210, TPX2, DLGAP5, LSM3, LIG1, CDKN2C, DHRS2, MAD2L1, SPAG5, OIP5, CYTL1, MELK, EBP, GATA2, TRIP13, TYMS, MCM10

Gene set: BRD-K33272502_DG-041_HT29_24.0_h_40.0_um
